Gene list: CPC010 PC3 6H-BRD-A18411371-10.0
Species: Homo sapiens
Database: Enrichr library LINCS L1000 Chem Pert
Set type: genes differentially expressed after treatment with a drug or compound
Resource: https://clue.io/

Up-regulated or higher (65):
- ADH5 (alcohol dehydrogenase 5 (class III), chi polypeptide)
- AGO2 (argonaute RISC catalytic component 2)
- AK2 (adenylate kinase 2)
- AKAP9 (A-kinase anchoring protein 9)
- ALDOB (aldolase, fructose-bisphosphate B)
- AMZ2 (archaelysin family metallopeptidase 2)
- APOE (apolipoprotein E)
- ARHGAP33 (Rho GTPase activating protein 33)
- ARHGAP35 (Rho GTPase activating protein 35)
- ARHGEF6 (Rac/Cdc42 guanine nucleotide exchange factor 6)
- ARMC1 (armadillo repeat containing 1)
- ATP1A1 (ATPase Na+/K+ transporting subunit alpha 1)
- ATXN10 (ataxin 10)
- CCL25 (C-C motif chemokine ligand 25)
- CD81 (CD81 molecule)
- CDHR1 (cadherin related family member 1)
- CLDN7 (claudin 7)
- CLN3 (CLN3 lysosomal/endosomal transmembrane protein, battenin)
- CORO1A (coronin 1A)
- DDX28 (DEAD-box helicase 28)
- DEXI (Dexi homolog)
- DICER1 (dicer 1, ribonuclease III)
- DUSP5 (dual specificity phosphatase 5)
- EDA (ectodysplasin A)
- EHD1 (EH domain containing 1)
- EMC7 (ER membrane protein complex subunit 7)
- EN1 (engrailed homeobox 1)
- EP300 (EP300 lysine acetyltransferase)
- ERG (ETS transcription factor ERG)
- ERGIC3 (ERGIC and golgi 3)
- ERLIN1 (ER lipid raft associated 1)
- FN1 (fibronectin 1)
- FOXC2 (forkhead box C2)
- FZD3 (frizzled class receptor 3)
- GPR22 (G protein-coupled receptor 22)
- HDC (histidine decarboxylase)
- HEMK1 (HemK methyltransferase 1, mitochondrial release factors N(5)-glutamine)
- HLF (HLF transcription factor, PAR bZIP family member)
- HLTF (helicase like transcription factor)
- HNF4G (hepatocyte nuclear factor 4 gamma)
- HOMER2 (homer scaffold protein 2)
- HSP90B1 (heat shock protein 90 beta family member 1)
- HSPH1 (heat shock protein family H (Hsp110) member 1)
- IFNA2 (interferon alpha 2)
- IGF1R (insulin like growth factor 1 receptor)
- IGHM (immunoglobulin heavy constant mu)
- IL16 (interleukin 16)
- INF2 (inverted formin 2)
- ING1 (inhibitor of growth family member 1)
- KBTBD2 (kelch repeat and BTB domain containing 2)
- MCM3 (minichromosome maintenance complex component 3)
- MELK (maternal embryonic leucine zipper kinase)
- NOS3 (nitric oxide synthase 3)
- NOTCH1 (notch receptor 1)
- PHGDH (phosphoglycerate dehydrogenase)
- PHKB (phosphorylase kinase regulatory subunit beta)
- POLD4 (DNA polymerase delta 4, accessory subunit)
- PTK2B (protein tyrosine kinase 2 beta)
- SMC1A (structural maintenance of chromosomes 1A)
- SYK (spleen associated tyrosine kinase)
- TBC1D1 (TBC1 domain family member 1)
- UBE2C (ubiquitin conjugating enzyme E2 C)
- VAV3 (vav guanine nucleotide exchange factor 3)
- XPNPEP2 (X-prolyl aminopeptidase 2)
- ZNF586 (zinc finger protein 586)

Down-regulated or lower (25):
- HROB (homologous recombination factor with OB-fold)
- SEC61A2 (SEC61 translocon subunit alpha 2)
- CD47 (CD47 molecule)
- CCDC30 (coiled-coil domain containing 30)
- METRN (meteorin, glial cell differentiation regulator)
- OXCT1 (3-oxoacid CoA-transferase 1)
- ASB1 (ankyrin repeat and SOCS box containing 1)
- LPCAT4 (lysophosphatidylcholine acyltransferase 4)
- CCL5 (C-C motif chemokine ligand 5)
- ITIH4 (inter-alpha-trypsin inhibitor heavy chain 4)
- FGFR2 (fibroblast growth factor receptor 2)
- STAT5B (signal transducer and activator of transcription 5B)
- ABCB6 (ATP binding cassette subfamily B member 6 (LAN blood group))
- NAV2 (neuron navigator 2)
- SNTB2 (syntrophin beta 2)
- VAT1 (vesicle amine transport 1)
- ALDH7A1 (aldehyde dehydrogenase 7 family member A1)
- CRLF1 (cytokine receptor like factor 1)
- LSR (lipolysis stimulated lipoprotein receptor)
- PRUNE1 (prune exopolyphosphatase 1)
- TMCO1 (transmembrane and coiled-coil domains 1)
- CDC42 (cell division cycle 42)
- COPS8 (COP9 signalosome subunit 8)
- DAXX (death domain associated protein)
- AHCYL2 (adenosylhomocysteinase like 2)
